Organism: Homo sapiens
Source: Harmonizome dataset LINCS L1000 CMAP CRISPR Knockout Consensus Signatures
Set type: gene perturbation
Association: gene-gene associations by differential expression of gene A following perturbation of gene B
Measurement: gene expression by L1000 assay

Increased expression (250):
STK10 SERPINA1 KRT19 ASNS SNAP25 CA2 KCNJ16 RELB DDIT3 POSTN COL11A1 DMTF1 PAPSS2 CXCL8 CPE BEX1 EGFL6 MICAL2 H2BC12 CDH1 CYCS S100P S100A10 ROBO1 LGALS4
TFRC PEG10 LRRN3 ARNT2 TAC1 LXN GRB7 DACT1 ASS1 EZR NPTX2 STX7 UVRAG DHDDS CCL20 IL17RB ODC1 OPN3 PCLO ZNF804A MAP1LC3B DIPK1A H2AC6 MAGED2 RGS4
GJA1 RASGRP2 BMP7 CA4 NEFM H2BC5 ELANE MPO GPM6B APOLD1 PJA1 NEBL PAK1 H1-2 CD36 AZU1 DDX10 LGALS3 ZNF589 MS4A3 CEP15 TBX2 BCL11A PPP1R16B PTN
MARCHF3 FGF13 PNN CX3CL1 RAB6B BTG3 KIF2C SGCE BID CHST2 PHLDA2 TM4SF4 CHAC1 UGT2B28 MGAM OCRL NEAT1 POLE2 MYO1B GNAS ITM2C MUC2 DCLK1 ATOX1 YPEL5
GCH1 CD200 STMN2 MXI1 WARS1 EGR1 ATP6V1C1 SGCG SPINK1 MARCHF6 TUBB2A CNTN1 SPINK4 LTF RGCC GLA THY1 NUDT9 RCHY1 STC2 PTGDS TCL1A EDIL3 HSPA6 AKAP17A
STXBP6 KDELR3 DGKI SERPINI1 UFD1 SLC12A2 DPEP3 FIS1 SARS1 PGAP3 MIR22HG LRRC17 SLC2A3 GNA13 PLPPR4 CAMP NARS2 SLC1A1 GPC3 CEBPG ANGPT2 TKTL1 AMDHD2 IDI1 HMGCS2
GOLT1B PDCD10 CDC42 TDP2 FRY ANXA2 PPFIBP2 B3GALNT1 ACOT7 MPC1 DCK BUD31 FKBP4 PEA15 CD52 SLC26A3 FRS2 NEFH SPIB AKAP9 GOT1 CLASRP CXCL2 LYRM4 ARMCX1
LPIN2 ATP6V1E1 PDE1A UBE2E3 EPHA4 CORO1C SHC1 FAM117A SLC17A9 PI4KA ABHD4 GGH PARP6 GAD1 NUSAP1 ISG20 TPSAB1 NDUFB5 EGR3 HMGCS1 PRTN3 ARL14 XBP1 PTTG1 PREPL
XYLT1 NELL1 ARHGAP15 ZNF165 AHNAK VCPKMT KIF1A REEP5 CTSE HSPH1 SLC12A5 ALDH5A1 MAD1L1 KRT20 OFD1 ORM1 TSC22D3 SLC7A1 FGFR2 ADAM12 MCM2 TRO TMEM35A NTRK2 SUSD4
OGA CUTA PLEKHF2 POU4F1 CGRRF1 LYST KCNJ8 ADAM22 COX4I1 RTN2 SERTAD2 TPBG CXCL13 BCAS1 RAN NMNAT2 PON2 CD40 CLCA1 SH3GL2 APOBEC3B DYSF NMD3 FAM13B ZHX2

Decreased expression (248):
ALDH1A3 IGFBP6 CASP10 F2R CD163 PLTP C3 C1R ALDH1A2 RNASE1 METRN LAPTM4B DAPK1 SPON2 CLEC2B WWTR1 SLC26A2 MS4A4A PBX1 GAS1 IGFBP2 BIN1 SERPINE2 KANK2 PODXL
MGP LIMCH1 AXL TACC1 SFRP1 PROM1 CFI APOD KLK11 HOPX IFITM1 ABHD6 AMIGO2 PEG3 ACTB VSIG4 FSTL1 PTCH1 RPS6KA1 DUSP4 DEGS1 ITPRID2 BNIP3 LRIG1 PTGIS
MFAP5 C1QB NIBAN1 TGFB1I1 ELK3 DIXDC1 IMPA2 AHNAK2 FLNA LMO2 ACADVL COLEC12 NRN1 ALCAM DPYSL2 C1RL ITGB2 LYVE1 DPYSL3 PFN1 CD93 CTSS SRC PLIN3 TGFBR3
MALL TWF2 ENO3 SOAT1 NLGN4X LTBP2 GIMAP4 FBLN5 RBPMS IARS2 PMEPA1 KDSR ACAT1 ADGRG6 EPHX1 VKORC1 SIK1 PYGL COQ8A CCR1 HS3ST1 ABCA8 TFPI PACSIN3 LGALS1
PRKDC SLPI CYP26B1 UBXN7 PORCN IFITM2 MTUS1 ERBB3 EIF1AY SERPING1 ENAH DCAF10 KDM5D TPM2 TFPI2 ISLR NUCKS1 GLG1 TNFAIP2 GPSM2 LY96 RHOD LRP1 CRK FCGR2A
SLCO2B1 PALMD NFIB EFEMP1 ABCA1 AK4 IGF1 CTDSPL DENND4C EREG F13A1 PMP22 MICALL1 AIF1 CD300A MLXIP COL15A1 DES RIPK4 SMARCD2 ADCY7 AMPD3 SIRT3 FSCN1 MN1
CYB561 MSX1 PDLIM2 ALOX5AP DHRS3 ZNF264 LAMB1 FBXW2 RGL1 NKX3-1 FRMD4B DPYD RDX ID1 DMD KLK10 FGFBP1 LBH OXA1L SYNM EFNA1 ALDH3A1 CDK2AP1 CHKB HDAC9
CARHSP1 AREG SERPINB5 TNFSF10 IL10RB MARCO SERPINB3 CALD1 ATP6V0E2 PRKCQ TNFSF13 RNASE6 MS4A6A SLC39A4 POLR2L NDRG2 CYP2B6 ECM1 ALDH1A1 NIP7 IFITM3 PPP1R14B CFH MZB1 STAT3
TRIM28 ZNF217 ITM2A TFAP2C FERMT2 IFI16 ZDHHC11 CAV1 MMRN1 NID1 ENG IGFBP5 MYO1C TMCC1 RNPEP JAG2 SPIN1 CYP1A1 ACKR3 YWHAE CD14 S100A12 CLCA2 CD82 ABCG1
SEMA4D FOLR1 TRIM44 AMACR HS2ST1 ACAD8 LAPTM5 DSC2 ENO2 ADAMTS1 UPK1B ADAT1 BMI1 TICAM1 FABP4 TNNC1 PGAM1 RAPSN TMEM63A ARID4A PRRG4 TNFRSF1A PTP4A3

Gene set: PNPLA3
patatin-like phospholipase domain containing 3. The protein encoded by this gene is a triacylglycerol lipase that mediates triacylglycerol hydrolysis in adipocytes. The encoded protein, which appears to be membrane bound, may be involved in the balance of energy usage/storage in adipocytes. [provided by RefSeq, Jul 2008] (NCBI Entrez Gene Database, 80339)
Link: https://ncbi.nlm.nih.gov/gene/80339
